BRD-K33272502_DG-041_SKMEL28_6.0_h_40.0_um
Homo sapiens, Harmonizome dataset LINCS L1000 CMAP Signatures of Differentially Expressed Genes for Small Molecules

Set type: small molecule perturbation
Association: gene-small molecule associations by differential expression of gene following small molecule perturbation
Measurement: gene expression by L1000 assay

Increased expression (73):
TRIB3 MS4A12 MARS1 SLC7A5 BMP4 ANXA4 SPRY1 FHL1 AARS1 ASS1 KRT18 RCAN2 A2M GNAS MYO1D DDIT3 COL9A3 AREG INPP4B AQP8 GARS1 MTSS1 SPINK2 PCK2 DUSP1
MAP7 YARS1 CEBPG SPEN XIST TPD52 CLCA4 RGCC SLC7A11 FOXF2 LUM ARHGEF2 ZMIZ1 DSP JCHAIN MAN1A1 CBS 1060P11.3 RAD21 ASNS CA1 SLC38A2 FKBP11 ATF3 STC2
EIF2S2 PTP4A3 XBP1 NNMT DDIT4 CA2 TARS1 HERPUD1 MBNL2 CLIC4 HEY1 TNFRSF17 EFHD1 SHMT2 SLC16A6 EPAS1 CAPN2 CAST CD55 ASPN CEP57 CEACAM7 MTHFD2

Decreased expression (68):
ADIRF, AHNAK2, AK4, ARGLU1, ATP2B4, BEX1, BIK, BMERB1, CALM1, CBR3, CCL4, CD24, CDH1, CDH2, CITED2, CORO1A, CTSH, CYP4B1, ERAP2, ERG28, ERI2, F3, FCER1G, FUT8, GALNT1,
GATM, GJA1, HMGCS1, HOXC6, HSPB8, ID1, ID3, ID4, IL7R, JADE2, LBR, LTF, MAFB, MMD, MNDA, MS4A3, NKG7, NPY, NPY1R, PLCB3, PRKAR2B, PTPRN2, RAB15, RAMP1, RARRES1,
RGS4, RNF167, RPS26, RRS1, SCD, SLC20A1, SLC27A2, SORD, STOM, STX1A, TCN1, TLR4, TM7SF2, TMEM164, TNFAIP2, TRBC1, TRIB2, ZDHHC6
